Clofibric Acid-448 mg/kg in Corn Oil-Rat-Liver-5d
Rattus norvegicus, Enrichr library DrugMatrix

Set type: genes differentially expressed in rat or human cells and tissues after a compound
Resource: https://ntp.niehs.nih.gov/drugmatrix/

Up-regulated or higher (313):
Abcb11, Abcb6, Abcc6, Acaa1b, Acaa2, Acaca, Acadl, Acadm, Acadvl, Acat1, Acbd6, Acly, Acox1, Acox2, Acsl1, Acsl4, Acsm2, Adh1c, Adh4, Adi1, Adora3, Adsl, Adtrp, Agt, Aig1,
Akr1d1, Akr7a3, Anp32a, Apeh, Apoo, Arl8b, As3mt, Tat, Atp5f1a, Atp5f1c, Atp5f1d, Atp5mc1, Atp5mf, Atp5pb, Atp5po, Azgp1, Bckdhb, Bsg, C1qbp, C4bpa, C5h1orf50, Ca3, Canx, Cavin3, Cct2,
Cela1, CES5, Chchd3, Chchd6, Chkb, Chpt1, Cidea, Cisd3, Cldn3, Clpp, Clu, Cmbl, Comt, Comtd1, Cops9, Coq5, Cox19, Cox5a, Cox7b, Cpt1a, Cpt1b, Cpt2, Cr1l, Crat, Crot,
Csad, Cycs, Cyp17a1, Cyp2a2, Cyp2c22, Cyp2c6, Cyp2e1, Cyp2j3, Cyp3a18, Cyp3a23-3a1, Cyp4f6, Cyp51, Decr1, Dhdds, Uox, Dpys, Dusp11, Ebpl, Echdc2, Eci3, Eef2, Ehhadh, Eif2s1, Eif3h, Eif4ebp1,
Eif5, Enc1, Ephx1, Ephx2, Esd, Exosc4, Fabp7, Fads1, Fads2, Fbxw5, Fgb, Fh, Fth1, Fuca1, Gars1, Gchfr, Gck, Glrx3, Glyatl2, Grpel1, Gstt3, Haao, Hacl1, Hadh, Hadhb,
Herpud1, Hikeshi, Hmg20b, Hmga2, Hp, Hprt1, Hsd17b10, HSD3B, Hsd3b7, Hspa8, Hspe1, Hypk, Il6r, Immt, Irak1, Lamp1, Lamp2, Lamtor4, Ldha, Ldhal1, LOC679725, Lrp11, Lrpprc, Lypla1, Mat1a,
Mbl1, Mcrip2, Mdh2, Me1, Mecr, Mfsd2a, Mgst1, Mif, Mlycd, Mrpl16, Mrpl17, Mrpl18, Mrpl30, Mrpl32, Mrps18b, Mrps25, Mrps30, Mrps33, Msrb1, Mst1, Ncln, Ndufa10l1, Ndufa3, Ndufa5, Ndufb8,
Ndufs2, Ndufs6, Ndufv2, Nedd8, Ninj1, Nipsnap1, Nipsnap3a, Nme1, Nme2, Nnt, Nr0b2, Nr1h3, Nrbp2, Nudt4, Nudt7, Nupr1, Orm1, Park7, Pbld1, Pck1, Pdcd2, Pdlim1, Pemt, Pex11a, Pfkfb1,
Pgam1, Pnpla2, Polg2, Pon1, Popdc2, Ppcs, Ppp1ca, Ppp1r3c, Prdx1, Prelid1, Proc, Psma1, Psma2, Psma4, Psma5, Psma6, Psmb2, Psmb3, Psmb4, Psmb7, Psmb9, Psmc1, Psmc2, Psmc4, Psmd11,
Psmd13, Psmd2, Psmd3, Psmd4, Psme1, Psme2, Psme4, Pttg1ip, Pxmp2, Rab5if, Rack1, Ran, Rbm39, Rdh16, Reep6, Retsat, Rexo2, Rfc1, RGD1309362, RGD1565157, Rpl10, Rpl10a, Rpl29, Rpl32, Rpl35a,
Rpl39, Rps10, Rps15, Rps17, Rps20, Rps3a, Rps5, Rps6, Rps7-ps20, Rpsa, Samm50, Sephs2, Serpina3n, Slc22a18, Slc22a7, Slc25a20, Slc27a2, Slc38a2, Slc39a4, Smpdl3a, Sod1, Srsf11, Ssr2, Stard10, Suclg1,
Sult1a1, SULT1C1, Sult1e1, Tacr1, Taldo1, Tarbp2, Tbca, Tgoln2, Timm10b, Timm13, Timm23, Timm8a1, Tm4sf4, Tmbim6, Tmem14c, Tmem150a, Tmem205, Tmem53, Tpt1, Trappc6a, Tsc22d3, Tsku, Tst, Ugdh, UGT1A6,
Upb1, Uqcrc2, Uqcrh, Use1, Vdac2, Vdac3, Vmp1, Vnn1, Vps29, Wdr83os, Ybx1, Yipf1, Zfp354a

Down-regulated or lower (287):
Avpr1a, Fetub, Tcp1, Rpp14, Mgat4b, Gc, Anapc2, Serpind1, Rnase4, Gusb, Plg, Tln2, Babam2, Id2, Orai1, Pabir1, Serpini2, Map2k5, Mat2b, Cxcl1, Ddc, Msmo1, Maob, Scp2, Dhtkd1,
S100a4, Lcat, LOC120101643, Tbce, Kel, Serpina10, Phb2, Amacr, F5, Selenow, Atp5mc3, Tmem176a, Abcc2, Txn1, Atp5mc2, Vtn, Clp1, Atp6ap2, Abhd2, Anxa1, Cideb, Abi1, Timm10, Tmed7, Sert1,
Itih3, Rsad2, Cyp7a1, Sult2a1, Rida, P4hb, Nptxr, Sypl1, Uba2, Sf3b2, Itm2c, Ugt2b15, Tubb4b, Slc10a1, Pitpnb, Pah, Pecr, Ftcd, Nfe2l2, Btg2, Pmvk, Notch2, Atp6v0b, Cdc50a, Mag,
S100a9, Scarb1, Zfp36l1, LOC685548, Nsdhl, Dab2ip, Cpb2, Plk2, Pdia3, Gstp1, Ugp2, Gk, Mpc1, Mtarc2, Akr1a1, G0s2, Cp, Gamt, Apoc1, Cdo1, Dstn, Alb, Lman1, Hal, Serpina3c,
Anp32e, Apoe, Pon2, Cpa1, C3, Adipor2, Cfi, Shmt2, Atp2b1, Rmnd5a, Gsta2, C17h6orf62-ps1, Vps51, Arap1, Selenop, G6pc1, Apoa2, Cxcl12, H1f0, Bri3, Slc38a3, Sc5d, Ubl3, Dcxr, Hmgb2,
Acy1, Pfdn5, Apcs, Mrfap1, Gmfg, Apoa1, Lyz2, Osgin1, Rarres2, Alas2, Aadac, Nqo1, Otc, Spp2, Gbe1, Ddx6, Cd63, Uso1, Hnrnpm, Rcl1, Swi5, Sdhb, Prph, Isca2, Ppa1,
Clpx, Nlgn2, Cdc42, Txndc12, Rnf10, Serpina3m, Tubb5, Cxxc5, Fbxo7, Akr1c14, Hao2, Sdf2l1, Cd1d1, Ibsp, Cbs, Ccl6, Prg2, Snrnp25, Pigr, Reln, Slc25a30, Tln1, Pnp, Selenof, Hsd17b2,
Fam98a, Plpp3, Txnip, Cd302, Serp1, C9, Fahd1, Tmcc2, Inhbe, Cyp2c11, Snw1, Cyp1a2, Eif2s2, Tram1, Guk1, Kcna2, Ca5a, Zfand6, Ybx3, Nr1h4, Rps19, Prodh2, Gstm1, Gsta3, Smpd1, Hibadh,
Sdcbp, RGD1565889, Dgat2, Asic3, C1qc, Lmbrd1, Stac3, Tmpo, Sparc, Fmo5, Msl2, Laptm4b, Sec22b, Plac8, Furin, Ghdc, Vamp4, Htra1, Gne, Nrep, Alcam, Arg1, Serping1, Nit2, Napa,
Rbp1, Dnpep, Fcna, Perp, Hspa5, Gadd45a, Stt3b, Oaf, A2m, Stmn1, Prdx2, Srgn, Echs1, Npc2, Idi1, Katnbl1, Mrps5, Tyrobp, Cstb, Hsd17b6, Tmed9, Flna, Srd5a1, Stk10, Cth,
Rpl23, Pklr, Hrg, Ang, Serf2, Pdia5, Marchf6, Ankrd13c, Itih4, Icam1, Atf3, Glod5, Mgat3, Apoa5, Prlr, Urod, Fabp1, Ahcy, Rcbtb2, Papss2, Insig2, Csrp1, RGD1564906, Plaat3, Mrps24,
Ostf1, C4bpb, Gnpnat1, Glul, Lrp1, Pgap6, Tfrc, Gjb1, Wfdc2, Slco2b1, Xpo7
